Gene list: BRD-A25736793_everolimus_PC3_24_h_0.37_um
Species: Homo sapiens
Database: Harmonizome dataset LINCS L1000 CMAP Signatures of Differentially Expressed Genes for Small Molecules
Set type: small molecule perturbation
Association: gene-small molecule associations by differential expression of gene following small molecule perturbation
Measurement: gene expression by L1000 assay

Increased expression (76):
1060P11.3, ADGRG6, AHR, APOD, ATP2B1, ATP9A, ATXN1, BASP1, BHLHE41, CAMK2N1, CCN2, CDK19, CEACAM6, CFD, CREB1, DUSP6, DYNLT3, EMP1, ENPP2, EPAS1, F13A1, FABP7, FEZ1, FEZ2, FZD7,
GALC, GRN, GSN, HBB, HBD, HEY1, IGF1R, IGF2BP2, IL7R, INSR, JAG1, KRT18, KRT19, KRT8, LDOC1, LGALS3, LHFPL6, LXN, MAN1C1, MAOB, MBNL2, MED13L, MET, MXRA7, NEBL,
NET1, NR2F1, NRP1, OLFM4, PDGFC, PIK3CA, PLPP3, PRSS23, S100P, SELENOP, SEMA3C, SERPINE1, SMAD3, SPARCL1, SPOCK2, TACSTD2, TBX3, TFAP2A, TIMP3, TSPAN13, TUBA1A, TXNIP, VNN1, VWF, XIST,
ZNF331

Decreased expression (20):
- RPS4Y1 (ribosomal protein S4 Y-linked 1)
- MAPKAPK3 (MAPK activated protein kinase 3)
- SLC4A4 (solute carrier family 4 member 4)
- BNIP3 (BCL2 interacting protein 3)
- GAL (galanin and GMAP prepropeptide)
- POLE2 (DNA polymerase epsilon 2, accessory subunit)
- SFN (stratifin)
- S100A2 (S100 calcium binding protein A2)
- FGL2 (fibrinogen like 2)
- MT1M (metallothionein 1M)
- CHRNA9 (cholinergic receptor nicotinic alpha 9 subunit)
- FOLR1 (folate receptor alpha)
- DMTF1 (cyclin D binding myb like transcription factor 1)
- TRAPPC3 (trafficking protein particle complex subunit 3)
- HP (haptoglobin)
- ME2 (malic enzyme 2)
- FABP5 (fatty acid binding protein 5)
- KIF14 (kinesin family member 14)
- GUSBP3 (GUSB pseudogene 3)
- GPI (glucose-6-phosphate isomerase)
